# Deacetylase Prepares Thermogenic Challenge GSE83927 1

Organism: Mus musculus
Source: Enrichr library RNAseq Automatic GEO Signatures Mouse
Set type: genes differentially expressed between conditions of a GEO RNA-seq study

Up-regulated or higher (250):
1600014C10Rik, 5031439G07Rik, Aacs, Abca1, Abcc1, Abcg1, Acaa1a, Acacb, Acad11, Acat3, Acbd4, Aco1, Acox1, Acsf2, Acss2, Adissp, Adora1, Agpat2, Ak2, Alas1, Ampd3, Ap2a2, Apoe, Arel1, Por,
Asah1, Asph, Atat1, Atp5mc1, Bcap31, Bcat2, Bltp3a, Bltp3b, Bmal1, Bnc2, Bscl2, C3, Ca5b, Cadps2, Camk2d, Carhsp1, Cat, Ccdc92b, Ccm2, Ccp110, Cd1d1, Cebpg, Cenpb, Ces1f, Cfb,
Chd3, Ciart, Cidec, Clpx, Cluh, Cmbl, Cntnap1, Coasy, Coq8b, Cp, Cpt2, Crat, Creld1, Csad, Ctsz, Cyb5b, Cyp2e1, Cyp4v3, Dapk1, Dbi, Ddt, Dpp9, Dpt, Echdc1, Eeig1,
Ehbp1l1, Ehhadh, Elmod3, Elovl5, Elovl6, Emg1, Epb41l2, Ephx2, Esr1, Exoc8, Fabp4, Fabp5, Fah, Fbxo21, Fbxo31, Ftl1, G6pdx, Gbp6, Glrx, Glul, Gm11868, Gm19680, GM20388, Gngt2, Gpx1,
Grhpr, Grina, Grn, Gstt2, Gstz1, Gsr, H6pd, Hcar2, Hexim1, Hr, Ifrd1, Igfals, Il17rc, Il6ra, Ilrun, Insig1, Insr, Irf4, Irs3, Itga7, Kansl2, Mpp1, Lag3, Lamb1, Lgals3bp,
Lgr4, Lpcat3, Lpl, Lpp, Lyz2, Map1lc3b, Gck, Mavs, Mgat4b, Miga2, Mknk2, Mlycd, Mocs1, Mpdu1, Mpst, Mr1, Mrps18b, Msrb1, Mt1, Mt2, Nabp1, Nadk, Ncor1, Nedd4, Nmt1,
Npc2, Nrip1, Oplah, Osbpl9, Pank2, Paox, Papss2, Parp10, Parp9, Pcsk6, Pcx, Pepd, Pgd, Phb2, Plaat3, Plekhg3, Plin2, Plin5, Pltp, Pmm1, Pmvk, Ppm1m, Prkce, Prnp, Prpf6,
Psma1, Psma6, Psmb8, Psmc1, Ptpn4, Ralgds, Rasa3, Rasef, Rassf2, Reep3, Retsat, Rhobtb1, Rnf11, Sar1a, Scd2, Sdc4, Sec22b, Sec24b, Selenop, Sema4a, Setbp1, Sfxn1, Sh3glb2, Sidt2, Sirpa,
Skil, Slc1a5, Slc25a10, Slc25a17, Slc25a22, Slc25a34, Slc25a39, Slc5a6, Slc6a6, Smoc1, Sntb1, Snx10, Sowahc, Sqstm1, Srebf1, St3gal4, St3gal6, Stat1, Stat5a, Tbc1d13, Tbl1x, Tbl1xr1, Me1, Tcn2, Tdrp,
Tecpr1, Tgoln1, Tlcd2, Tmbim1, Tmbim6, Tmcc3, Tmem135, Tmem179, Trak1, Trit1, Tst, Ttyh2, Twf2, Txn1, Ubr5, Ucp3, Urb1, Usp18, Vwa8, Wdr45, Zbtb4, Zfand6, Zfp598, Zfp740, Zhx1

Down-regulated or lower (250):
Kat6b, Sspn, Pccb, Gprc5c, Atp1b1, Atp1b3, Limk2, Ntrk3, Ndufb2, Gmnn, Kremen1, Pfkm, Grip2, Ak1, Sdhb, Kng2, Gcsh, Cox7a1, Ccdc3, Mib2, Rab17, Kcnb1, Cox7b, Me3, Smpd1,
Rnaset2b, Mmgt1, Aldoc, Mlxipl, Slc22a3, Lars2, Pals1, Slc25a36, Nrbp2, Msi2, Sec14l4, Cpne1, Immp2l, Ybx2, Prelp, 1810049J17Rik, Mamld1, Map7d3, Slc16a7, Agrn, Fgf14, Nqo2, CAAA01147332.1, Mtmr14, H3c6,
Trap1, Purb, Akr1b10, Cldnd1, Tspan3, Ndrg1, Gm8126, Pdgfd, Atp5pf, Fh1, Txlnb, Cox17, Camk2b, Kcnj11, Ddhd1, Zfhx4, Ogt, Mrpl34, Lgr6, Cfap54, Nudt15, H4c8, C1galt1, Amy1, Vegfb,
Ndufa8, Hs6st1, mt-Nd1, S100b, Mtr, Ggnbp1, Cox6c, Pdha1, Fundc2, Cpeb3, Thap2, Kctd12, mt-Nd3, Phgdh, Kifc3, Mpp7, Pde4d, Sbk1, Fras1, Nol3, mt-Co3, Zfr2, Sele, Chn1, Cox8a,
Phyh, Cd164, Adra1d, Slc41a1, mt-Co1, Nnat, Prdx5, Banf1, Gas1, Atp5mk, Ermp1, Gja1, Enpp2, Pitpnm1, Cox6a1, Ndufa1, Ier5l, Tusc3, Hdac3, Plekhg6, Tacc1, Dsc2, Pde4a, Crip2, Pm20d1,
Cox5a, Fth1, Hipk3, Rap1gap, Parm1, Rsph3a, Klhdc7a, Palmd, Abca2, Rnf152, Npr1, Cacna1a, Pakap, Ucp1, Gbe1, Sod3, Snx14, Tmem45b, Ttc7b, Gpd2, Atp11b, Sorcs2, Oxct1, Kit, Cox5b,
Gpx8, Des, Mal2, Adamtsl3, Gcdh, Rab3ip, Rmdn1, Tbkbp1, Mme, Ppargc1a, Adss1, Mdh2, Fmo1, Pold4, mt-Atp6, Fktn, Id2, Sardh, Mtcl2, Plbd1, Perm1, Arpin, Myo5b, BC026585, S100a1,
Kdg4, H1f2, Aifm1, Ank2, Kcna2, Flot2, mt-Atp8, Usp6nl, Pbxip1, mt-Nd4, mt-Nd2, Gatd3a, Cox6b2, Rnf150, Ldhb, Ckb, Mfn1, Sesn3, Sh3bp5, Ank, Itprid2, Coxfa4, Agl, Tinagl1, Lynx1,
Atp5pd, Clybl, Slc16a1, Got1, Gna12, Tmem38b, Mafk, Fhl1, Ybx1, Kcp, Prkag2, Mfge8, Zbtb47, Slc25a35, Gypc, BC029214, Spire1, Nrp2, Prss12, Nipal3, Ppip5k1, Pink1, Trim2, Arhgef17, Col12a1,
Col4a5, Gmpr, Man2a2, Ahcyl1, Lctl, Proser2, Pfkl, mt-Co2, Gnas, Cox6b1, Ndn, mt-Nd4l, Bche, Gm8113, Macrod1, Slc25a48, Uqcrq, Pgap4, St6galnac6, Col27a1, Ndufa10, Ywhaq, Blvra, Cd81, Cdhr5

Study: GSE83927
